Organism: Homo sapiens
Source: Harmonizome dataset Carcinogenome Chemical Perturbation Carcinogenicity Signatures
Set type: small molecule perturbation
Association: gene-small molecule perturbation associations by differential expression of gene following small molecule perturbation
Measurement: gene expression by L1000 assay

Increased expression (23):
- LCN2 (lipocalin 2)
- CSK (C-terminal Src kinase)
- PRR15L (proline rich 15 like)
- MYLK (myosin light chain kinase)
- PPARG (peroxisome proliferator activated receptor gamma)
- MLLT11 (MLLT11 transcription factor 7 cofactor)
- SNAP25 (synaptosome associated protein 25)
- MAP7 (microtubule associated protein 7)
- CYCS (cytochrome c, somatic)
- NUDT9 (nudix hydrolase 9)
- NMU (neuromedin U)
- PLCB3 (phospholipase C beta 3)
- FZD7 (frizzled class receptor 7)
- TESK1 (testis associated actin remodelling kinase 1)
- TREM1 (triggering receptor expressed on myeloid cells 1)
- UBQLN2 (ubiquilin 2)
- RRS1 (regulator of ribosome synthesis 1)
- PNKP (polynucleotide kinase 3'-phosphatase)
- MAMLD1 (mastermind like domain containing 1)
- E2F2 (E2F transcription factor 2)
- NOSIP (nitric oxide synthase interacting protein)
- BPHL (biphenyl hydrolase like)
- EPN2 (epsin 2)

Decreased expression (25):
DNAJA3, IDH1, SLC35F2, ADI1, CD320, CCNB2, LDHD, IARS2, CASP7, OXA1L, PCNA, RNF167, FBXL12, MAPK13, DHRS7, HEATR1, VAT1, LAP3, C2CD5, CDKN1B, TRIB3, DNASE1L2, MAP4K4, MACF1, MTA1

Gene list: CRCGN010_HEPG2_24H:F10
DMSO perturbation at 24 h in HEPG2 (Carcinogenome)
